Set: Alcohol poisoning C0392620 rat GSE3311 sample 288
Species: Rattus norvegicus
Database: Enrichr library Disease Perturbations from GEO
Study: GSE3311
Set type: genes differentially expressed in disease samples or models against controls
Resource: http://www.ncbi.nlm.nih.gov/geo/

Up-regulated or higher (267):
Susd3, Zfp575, Sv2b, Cth, Cox5b, Zfp36l1, Ndufb4, Reep5, Mgat4a, Myrf, Rpl21, Evi5l, Nr1d1, Ppp3ca, Sesn1, Fxyd7, Ndufs5, Ndufa1, C18h18orf32, Man2a1, Fos, Rnaset2, Ak3, Erp29, Smco4,
Dnajc3, Serf2, Cpt1a, Ndufb6, Podn, Tvp23b, Map1lc3a, Hspd1, Txn1, Selenop, Suclg2, Uqcc2, Ptp4a1, Rps16, Txnip, Ifitm3, Erlec1, Nfkbia, Rpn2, Ndufb11, Rpl22l1, Btg1, Sap30, Cdc37l1, Crat,
Cox6b1, mt-Co2, Tsc22d3, Cpa1, Dnaja1, Tmem97, Ip6k2, Tgoln2, Sdha, Igf1, Rabac1, Laptm4b, Jun, Dynll1, Rtn3, Eny2, Fxyd1, H2az1, Cyb5a, Litaf, Ergic2, Kiss1r, Retreg1, Agxt, Fkbp2,
Ndufa2, Akr1e2, Ptf1a, Dad1, Klf6, Ndufa3, Insig1, Hbbl1, Fbxo34, Lpl, Coxfa4, Relt, Nme1, Prss23, Resp18, Sdf2l1, Txnrd2, Hbb-b1, 1810009J06Rikl, Atp1b1, Psat1, Hexa, Aldh1a1, Ptprn2, Slc25a45,
Snrpd2, Pim3, Ndufb5, Atf5, Ndufc1, Ctrb1, Krtcap2, Bsg, Drd2, Snx3, Atp5mc1, Polr2l, Cbs, Gp2, Acadm, Pecr, Prss3, Slc38a2, Ftl1, Actb, Mat1a, Abcd1, Hspa1a, Card19, Tkfc,
Tmbim4, Ubb, Pdxp, Creld2, LOC100361467, Sctr, Kiaa1755, Prss2, Slc7a8, Isoc2a, LOC100360056, Cd164, Actn1, Atp5mf, Stip1, Cdc50a, Rgs9, Pdk4, Gpx1, Trim35, Pnlip, Hspa1b, Zfp462, Ciao1, Nucb2,
C1qtnf6, Zfp36, Nudt4, Hyal2, Tspan7, Ogg1, Sec61g, Tp53inp2, Rps7, Ly6e, Ctsc, Tuba4a, Mrps21, Chac1, Fbp2, Hbb-bt, C1qtnf5, Ctrc, LOC100360507, Ddit4, Spint2, Zmpste24, Ybx1, Dbi, Egr1,
Pcca, Ddrgk1, Selenok, Tram1, Hba-a3, Enpp3, Hmgcs2, Dnajb1, Uqcrq, Errfi1, Slc41a1, Pnliprp2, Klf15, Larp1, Cmbl, Micos13, Atf3, Sult5a1, Hibadh, C1h19orf33, Atp5if1, Herpud1, Ndufc2, Aldh1l1, Atp5mk,
LOC100363838, Uncx, Prss1, Ggh, Uqcr10, Pnliprp1, Tmem208, Mrps12, Snhg11, Ubc, Hspb1, Tmem147, Romo1, Odc1, Rsrp1, Hsp90aa1, Klf9, LOC100912446, Slc13a2, Tmbim6, Rbm39, Gcg, Tma7, Gpx4, mt-Nd1,
Lamp2, Plvap, Prmt2ip, Acat1, Clps, Gatm, Cuzd1, Oaz1, Ndufb1, Lgals2, mt-Co1, Lurap1l, Ssr4, Plpp1, Ngb, Tcim, Ppcdc, Btg2, Rps26, SPINK3, Spink1, Hsph1, Gnmt, Tm9sf2, Rpl39, Plekhg2,
Ctrl, Smim14, Gal, Hspa8, Aldh18a1, N5, Cystm1, Vkorc1, HBA1, Tecr, Slc8a3, Fam111a, Sin3b, Svip, Etfdh, Cpb1

Down-regulated or lower (333):
Eif4a2, Rpl15, Vdac1, Sod1, Rps17, Tmem259, Pabpc1, Sf3b5, Srp68, Grpel1, Eef1d, Per2, Npm1, Rpl14, Fth1, Cdk2ap2, Rpl34, Rcl1, Grina, Eif3a, Rps11, Eef2, Eef1b2, Fut1, Srsf5,
Cwc15, Rab3d, Gyg1, Rpl41, Aph1b, Gpt, Pcbp1, Rps15, Tff2, Tspan4, Pdcd4, Smim20, Rpl23, Serpinb6a, Ggt1, Pah, Rps18, Hdlbp, Gde1, H3f3b, Rpl11, Bckdhb, Slc38a5, Rps14, Tax1bp1,
Akr1a1, Rnase4, LOC102549726, Rps23, Ubxn4, Rpl10, Ppib, Slc30a2, LOC100910406, Os9, Krt8, Ctsb, Spcs3, Ang, Xdh, Gabarap, Eif3h, Pink1, Eif3g, Rack1, Wdtc1, Bhlhe41, Mars1, Ctnna1, Ddt,
Pelo, Arfgap2, Eif3m, Lmtk2, Rpl3, Rpl18a, Dcaf11, Ubxn1, Ano6, Rps6, Eef1a1, Rps4x, Atic, Mrps18b, Polr1h, Morf4l1, Sidt2, Arf5, Gorasp2, Man1b1, Nono, Mlycd, Slc66a2, Rps27, Arfip2,
Rpl7a, Rpl36al1, Rpl13a, Grsf1, Rnh1, Uqcrfs1, Cst3, Rpl5, Tmed3, Tagln2, App, Cela1, LOC100912996, Eif3e, LOC100910776, Srp72, Mrpl9, Pde2a, Ctdsp2, Acy1, Slc37a4, Pcbp2, Eif3f, Eif3d, Rps9,
Prkar1b, Aprt, Ssr3, Clta, Trim28, Lcat, Rps20, Rpl26, Prdx4, Ech1, Ipo5, H1f0, Eif4ebp3, Amy2a3, Arfgap3, Saraf, Coq8a, Capn7, Ifrd1, Use1, Fus, Myl12a, Polr1d, Sqstm1, Selenbp1,
Reg1a, Btf3, Dsp, Stx5, Nupr1, Rpl6, Cyc1, Rexo2, Gstp1, Ins1, Atf4, Atp5f1b, Tmem109, Dapk2, Mrpl43, Dtnb, Rpl36a, Rab5if, Ptma, Naca, Dapk3, Mt2, Chpf, Eif1, Anp32b,
Fem1a, Ptger3, Cckar, Sec11c, Tbrg1, Vdac2, Trim27, Ncln, Epcam, Cmas, Rhou, Aqp8, Zfp598, Krt18, Rpl18, Dnajb9, Sec23b, Amy1, Rpl12, Rps2-ps42, Eef1a1l2, Nubp2, Gls2, Ociad1, Hid1,
Pdia2, Eif5a, Gdi2, Ahcy, Reg3a, Sppl3, Eif4ebp1, Eif4a1, Lrrc41, Ehmt2, Rps15a, P4hb, Dnaja2, Dohh, Miga2, Hmgb1-ps33, Rpl32, Cct4, Tceal9, Mrps24, Slc25a5, Plekhj1, Eif2s2, Serpinb1a, Rpl7,
Fam107b, Eif3b, Oxa1l, Tcp1, Hspa5, Serbp1, Rpl17, Srm, Edem2, Eif3j, Tc2n, Gsn, Psmd6, Psmb5, Fau, Xbp1, Lbh, Manf, Ddx5, Rplp0, Bckdk, Mt1a, Rps8, Srpra, Zfas1,
Serpini2, Snd1, Arcn1, Gnpnat1, Glud1, Hsp90b1, Qars1, Rpl4, Rpl22, mt-Cytb, Msrb1, Pla2g1b, Pck2, Srsf2, Ip6k1, LOC100362049, Zfand6, Mrpl15, Eif4h, Slc39a7, Muc1, Cenpb, Pkn1, Lpin3, U2af2,
Mmadhc, Txnl1, Psma6, Glul, Tst, Rps19, Fam120a, Mtarc2, Anpep, Rcc2, Fam234a, Yipf5, Acaa1b, mt-Nd2, Impdh2, Rpl31, Pabpc4, Rnf181, Tmsb4x, Cops2, Faf1, Plpp5, Trabd, Atp5pb, Eif2ak3,
Rpsa, Uqcrc1, Rps27a, Reg3b, Otud5, Dtx3l, Nop53, Lcmt1, Trpc4ap, Glrx3, Calr, Rtcb, Cd63, Ptov1, Rps3, Arl1, Irak1, Slc25a3, Rpl19, Rpl10a, Prpf19, Itgb4, Rps2, Atp5mc3, Rps13,
Sh3bp1, Dbp, Uba52, Chchd10, Rtraf, P2rx4, Sqor, Slc38a10
